Organism: Homo sapiens
Source: Enrichr library LINCS L1000 Chem Pert Consensus Sigs
Set type: genes differentially expressed after treatment with a drug or compound
Resource: https://maayanlab.cloud/sigcom-lincs/#/Download

Up-regulated or higher (242):
PFKP, GPX3, CLCA4, KCNJ16, AKR1B1, WDR45, NBEA, SERPINB9, RPA3, NAMPT, ACADL, SLC75A1, BLNK, CEBPZ, CD163, MDFIC, NPTX2, S100A9, ID3, HDAC9, NEBL, ISG20, TSC22D1, IL13RA2, ATF3,
FGFR2, SAT1, AVPI1, CSGALNACT1, MED28, OSER1, DDX3Y, TSPAN7, ID1, GTPBP1, GNE, GNAS, SPRR3, MLLT3, CLDN8, CD59, KRT6A, CTBS, IL7R, BSG, EIF5, USP9Y, POLR2I, LIMCH1, EZR,
PITX1, DUSP1, ZNF93, SEMA6A, FLT1, TGIF1, CSTA, SLC16A6, JCHAIN, HMOX1, APOC1, ING3, PCP4, SLC15A2, C1QA, KYNU, HEY1, CLGN, SLC6A8, HSD11B2, SNX13, TAF9B, ALOX5, MS4A6A, RPS4Y1,
SRBD1, UAP1, CXCL12, ARG2, ADIRF, ZNF586, GIMAP6, BET1, TBXA2R, TRIM2, COL4A3, S100A8, COBLL1, ACAT1, KRT5, MAT2B, EXPH5, MEF2C, RTN1, MET, UXT, PFDN5, MXI1, FOXD1, KRT18,
KCNJ15, NTRK2, INSIG1, RCHY1, DUSP5, HMG20B, GSPT2, CA4, MS4A12, ORC3, CYTIP, TMSB15A, ZBTB20, LDHB, GREM1, SLC26A2, MPV17, ATP5MC2, ECM1, ADM, SCGB1A1, SLPI, CASD1, EXT1, COMMD10,
MBNL2, TSPAN6, KRT19, FZD10, MSR1, KRT13, FXYD5, HDDC2, TFPI2, FZD1, ALG13, SCYL3, TMEM248, GLIPR1, SELENOP, NDUFAF3, SMAGP, TIMP3, CDC25B, STXBP2, DNAJC15, UBE2D3, SLC38A1, CD55, CNOT7,
SLCO2A1, ATP1B3, PIP5K1B, CDKN2C, TLK2, AASDHPPT, LXN, SH3TC1, PLCB4, CD37, CD44, MCOLN1, CLU, CEACAM7, TPD52L1, PRDX6, METTL18, FAM13A, ADGRF5, HK2, CSNK1E, TPK1, COQ8A, ATP8A1, DLD,
TMEM158, HILPDA, LTF, USO1, RGS1, L1CAM, HLA-DMA, DDIT3, KRT15, HSD17B2, PDE2A, P3H2, CTNND1, EIF1AY, RAPGEF2, HLA-DMB, HPCAL1, ARMCX1, LPAR6, SIDT1, AXL, ARNT2, AGPAT5, RCBTB2, TXNIP,
PHKA1, EVI2A, CDCP1, UTP18, NETO2, TMEM243, FUCA1, DNAJB9, FCN3, KDM5D, FXYD2, MID1, OLFM4, PROM1, NPY, NR3C2, PELO, CCN3, MAGEB2, S100A7, RBM7, EDN3, POLB, UCHL1, VEGFC,
RIT1, BTG3, DKK1, BEX4, SLCO4A1, CHMP4A, LYPLA1, ANXA3, APOBEC3G, PNKP, GNG11, NKAPD1, FTH1, PLIN2, NSFL1C, SFRP1, UBE2B

Down-regulated or lower (247):
AACS AADAC ACKR3 ACSL1 ACTN1 ADAMTS5 AGR2 AGT AKR1C2 AMACR AMIGO2 ANXA9 APOA1 APOA4 APOB APOC3 AQP9 ARG1 ASCL1 ASS1 AZGP1 BCAM BCHE BIK BPHL
BPIFA1 C1R C1S C2 CACNB3 CALCA CALML5 CALR CANT1 CCL20 CCL4 CCND2 CDSN CFB CFH CFHR2 CHAC1 CHL1 CILP CLC CLEC11A CMTM6 COL18A1 COL3A1 COL5A2
COMP CPS1 CREB3L1 CRELD2 CRLF1 CST3 CSTB CXCL1 CYP2C9 CYP2E1 DAAM1 DDAH1 DEFA5 DEFA6 DEFB4A DHCR24 DIO1 DKK3 DNAJB6 DPYSL3 DRAM1 DRC9 DSC1 DSG1 EGR3
EML3 ENAH ENC1 EPS8L1 ESR1 F12 F3 FADS2 FAM8A1 FBN1 FILIP1L FKBP9 FLG FPGS FUT8 G0S2 GALNT1 GALNT2 GALNT6 GLG1 GNAQ GPC3 GREB1 HAL HEPH
HIP1 HNMT HOMER1 HOPX HOXC6 HP HSDL2 ICAM1 ID4 IFI27 IGF1 IGFBP2 IL32 IL36G IL36RN ISG15 ITGAV KCTD12 KLC2 KLK10 KLK11 KLK5 KLK6 KLK7 KLK8
KRT1 KRT2 KRT23 LAMP1 LASP1 LCE2B LCN2 LGALS3BP LGR5 LMO4 LSM5 LTBP3 MACF1 MARCKS MAST4 MCAM MFHAS1 MICAL2 MINK1 MKNK1 MLC1 MMP10 MMP12 MMP3 MMP9
MPDZ MRC2 MSMB MTTP MUC13 NACC2 NCKAP1 NELL2 NFATC3 NID1 NSMF NUP62 ORM1 P4HB PALMD PDZK1 PDZK1IP1 PEG3 PGC PLA2G4A PLAAT3 PLSCR3 POF1B PRKACA PRSS21
PSAT1 PSME2 PSTPIP2 PTGER2 PTGS1 PTPRE PTPRZ1 QPCT QPRT RAMP1 RBP1 RDH11 REC8 REG1A REG3A RFTN1 RNASE3 RNF167 RORA RPS6KA2 RTN2 S100P SAMD4A SCGB2A2 SERPINA1
SERPINB2 SERPINB7 SERPING1 SLC11A2 SLC24A3 SLC30A1 SLC44A4 SLC5A1 SLC7A9 SMAD7 SMC1A SMTN SNX7 SORD SPINK1 SPON1 SPON2 SRC SST STC2 SULT1C2 SYBU TACSTD2 TATDN2 TCN1
TFF1 TFF3 TFRC THBS4 TLR4 TM4SF4 TMEM14A TMEM176A TNFAIP6 TNS3 TOX3 TRPM4 TSPAN8 TTC39A TTR TUBB2A TYRP1 UGT2B4 VCAM1 WNT5A WT1 ZC3H12A

Gene list: SA-1457769
